Set: Cardiomyopathy, Dilated C0007193 human GSE3586 sample 323
Species: Homo sapiens
Database: Enrichr library Disease Perturbations from GEO
Study: GSE3586
Set type: genes differentially expressed in disease samples or models against controls
Resource: http://www.ncbi.nlm.nih.gov/geo/

Up-regulated or higher (450):
ABLIM3, ACADM, ACO2, ACP3, ACSL1, ADD3, AFAP1L1, AK1, AK4, ALAS1, ALDH18A1, ALDH9A1, ALDOC, AMOTL2, ANAPC13, ANKH, ANKRD46, ANKZF1, AP3M2, AR, ARCN1, ARL8B, ARMCX1, ARMCX2, ASAH1,
ASB3, ASPN, ASZ1, ATAD5, ATL1, ATP13A3, ATP5F1A, ATP5PB, ATP6AP2, ATP6V1B2, ATP6V1D, ATP6V1E1, ATP6V1H, B3GNT1, BBS9, BCAR1, BECN1, BICD2, BNIP3, BYSL, C5orf47, CA3, CAB39, CANX, CAP2,
CARD9, CAT, CCDC141, CCDC80, CCN2, CCNDBP1, CCT3, CCZ1B, CD36, CDC42EP3, CDH2, CDPF1, CES1, CFAP410, CHN1, CLPP, COL21A1, COL3A1, COPS2, COX11, CPT1B, CPVL, CREG1, CRNDE, CRYAB,
CRYM, CRYZ, CSDE1, CSRP3, CTCF, CTNNA3, CTR9, CUL4A, CUTA, CYB5R1, CYCS, CYP2J2, CYP4A22, DCAF17, DCN, DCTN6, DDHD2, DDX24, DDX31, DDX41, DGLUCY, DLAT, DLD, DNAJB6, DNTTIP2,
DSP, DYNC1LI2, DYNLL1, DYNLT1, DYNLT3, ECD, ECH1, ECHS1, ECM2, EEF1A1, EEF2, EGFL7, EIF1AY, EIF1B, EIF3A, EIF3G, EIF3L, EIF4A2, EIF5B, ELOVL6, ENTR1, EPDR1, EXOC3L1, F3, FABP4,
FAM114A2, FAM13B, FAM151A, FBXO17, FBXO8, FEM1C, FGD5-AS1, FGF1, FH, FHL2, FILIP1, FKBP3, FNDC1, FXR2, FYCO1, GABARAPL1, GADD45A, GATD3, GBE1, GBP6, GCG, GHITM, GJA1, GLRX, GOT2,
GPD1L, GPRASP2, GRIK5, GSKIP, H2AZ2, H2BC21, H2BW1, H4C5, HBB, HBZ, HEBP1, HEG1, HEPH, HEXD, HMGB3, HMGN2, HNRNPA0, HNRNPC, HPR, HSP90AB1, HSPA1L, HSPA2, HSPA8, HSPB7, HSPB8,
HSPD1, HTRA1, HVCN1, IDH3B, IFT54, IGLV3-25, IGSF1, IK, IKZF5, IL18BP, IRX3, ISCA1, ISOC1, ITGAV, ITGB1BP1, KANSL2, KCNJ12, KCTD3, KDM3B, KIFAP3, KIFBP, KITLG, KLHDC2, KLHL24, KLRD1,
KPTN, KRT40, LAMA2, LAMB1, LAMB2, LAPTM4B, LDAF1, LDB3, LEMD3, LFNG, LMOD2, LOC100506682, LOC101928877, LOC388242, LPL, LRIF1, LRRC49, LRWD1, LTBP2, LUM, MAOA, MAP2K6, MAP3K20, MB, MDH1,
MFN2, MIMS1, MKRN2, MLLT11, MLYCD, MMADHC, MOG, MPC1, MPC2, MPP1, MPP4, MPPED2, MRFAP1L1, MRPL1, MRPL16, MRPL45, MT2A, MTFR1L, MTMR4, MTUS2, MYL10, MYL12A, MYL7, MYLK3, MYOZ2,
MYPN, MYZAP, NAP1L3, NDUFB5, NDUFV1, NECAP1, NFE2L1, NFIA, NME1, NOP56, NPM1, NPPB, NR1D2, NRG1, NT5C3A, NUAK1, NUP50, ODC1, OR4F21, OR7D4, P2RY14, PAIP2, PBLD, PCBP1, PCDHB15,
PCOLCE2, PDHX, PDLIM3, PERP, PFDN1, PGRMC2, PHYH, PINX1, PIP5K1B, PKP2, PLK2, POLR3K, POU2F2, PPP1R14C, PRDX3, PRMT5, PROS1, PRRG2, PSMC6, PSMD10, PSME1, PSME4, PTN, QPCT, RAB28,
RAB9B, RAD21, RAP1A, RASL11B, RBBP7, RBM20, RBM24, RCOR3, RETN, RILPL2, RNF115, RNF146, RNPC3, RPS6, RRM2B, RTN4, SAMM50, SAP18, SARAF, SBDSP1, SCG2, SCGB2B2, SCP2, SDC2, SDHA,
SDHD, SEC31A, SELENOP, SEPTIN2, SERINC3, SERPIND1, SETD3, SFRP1, SGCE, SGCG, SH3BGR, SH3BP2, SHISA8, SHISA9, SHKBP1, SKIC3, SKP1, SLC12A7, SLC16A1, SLC25A11, SLC25A3, SLC25A38, SLC25A4, SLC27A6, SLC30A1,
SLC35F5, SLC44A3, SLC4A9, SLC7A9, SLN, SMYD1, SMYD2, SMYD5, SNAP47, SNRPN, SNX19, SNX3, SOCS2, SPARC, SPINK6, SPIRE2, SPX, SRP9, SSPN, STARD7, STK38L, STRAP, STYXL2, SUCLA2, SUN1,
SYF2, SYNPO2, TAF7, TBC1D7, TCEAL8, TESC, THAP6, TIMM21, TMED7, TMEM237, TMEM63B, TNFRSF10B, TNNC2, TNNI3, TNNI3K, TOP2B, TP53INP2, TPX2, TRIL, TRMT10C, TRPC4, TSC22D3, TSPAN11, TSPAN14, TSPAN6,
TSPYL5, TTF2, TXNIP, UBB, UBC, UBE2O, UBXN11, UCHL1, UGT2B7, UQCRC2, USP22, USP42, UTP18, VAMP3, VDAC2, VDAC3, VEGFD, WBP1, WBP4, WDR12, WDR47, WDR48, WEE1, WNT9A, YWHAG,
ZC3H10, ZC3H15, ZDHHC7, ZFAND5, ZMYND11, ZNF106, ZNF165, ZNF22, ZNF23, ZNF267, ZNF273, ZNF302, ZNF354A, ZNF470, ZNF559, ZNF595, ZNF600, ZNF639, ZNF644, ZNF667-AS1, ZNF7, ZNF700, ZNF77, ZNF83, ZNF837

Down-regulated or lower (150):
ABCC5, ACAD10, ACTL6A, ADRB1, AP1M2, AP5S1, AREG, ARFIP1, ATF4, BABAM1, BAGE5, BPNT1, BRIP1, BTG2, C1R, C3, CALM2, CALML4, CCL11, CCL2, CD14, CD74, CDH3, CEP112, CFAP90,
CKM, CNTNAP4, CTXND1, CUL7, CXCL1, CYP1B1, DCLRE1C, DEFB127, DEUP1, DISC1, DMPK, DNTTIP1, DSC1, DUSP5P1, ERAL1, F13A1, F2RL2, FADS3, FBL, FBLL1, FCF1, FCGR2A, FCGR3A, FETUB, FNBP4,
FRMD8, FST, FTCD, GALNT3, GAS6-DT, GLB1L, GLI4, GP1BA, HEY2, HLA-DPA1, HNRNPA1, IFI30, IFIT3, IFITM1, IFITM3, IGHMBP2, JCHAIN, KCNIP2, KCTD21, KIAA1210, KIAA1755, LCP1, LDHA, LILRA6, LINC00362,
LOC100505984, LOC100507557, LOC101927179, LOC284939, LRP1, LRP2, LRPPRC, LRRK2, LYAR, MAJIN, MALAT1, MELTF, MFSD8, MIR210HG, NAT2, NLRP2, NMRK2, NR4A3, OLAH, OMA1, OPALIN, OPN5, PARP6, PARPBP, PGAP6,
PLA2G2A, PLEKHA7, PNP, POLR1C, PPP1R16B, PPP1R26-AS1, PRAME, PRSS45P, PSMA5, PSMD13, PSMD3, PTGDS, R3HDML, RASGEF1C, RGS10, RNASE7, RPLP0, RPS10, SEC22C, SEMA3B, SLC25A17, SLC25A21, SLC2A8, SLC35B4, SLC35E1,
SPACA9, SPDL1, SPINK2, SPP1, SRRM1, STS, SUMF2, TLCD4, TMCC1-DT, TMEM72, TPI1, TRMT10B, TUBA1B, TUBA3D, TUBA8, VAMP8, VDR, VSIG10, WARS1, WFDC3, ZBTB46-AS1, ZBTB9, ZCCHC10, ZNF215, ZWINT
